Gene set: CPC002 HA1E 24H-haematoxylone, tetramethyl--10.0
Species: Homo sapiens
Database: Enrichr library LINCS L1000 Chem Pert
Set type: genes differentially expressed after treatment with a drug or compound
Resource: https://clue.io/

Up-regulated or higher (77):
ABCC6, ACOX1, AOX1, AP2S1, APOOL, ASPN, ATP1B1, ATP6V0E1, ATXN2L, CCNB2, CHAC1, COL4A3, CPD, CYP2E1, DKFZP434A062, DNMT1, DYNLT3, DYRK2, EPM2A, ETF1, EXT1, GNL3L, HUNK, HUS1, IGHMBP2,
IL16, IMPG1, INO80B, IPO7, IREB2, ITGB1BP1, KAT8, KDM4A, KDM5B, KLHL26, LIMCH1, LONP2, MAGI1, MBNL1, MPP3, MRM2, MTCL1, MYO1F, NPAS2, NPEPL1, NRIP3, NRXN2, NT5C, OGT, OR10J1,
OSBPL7, PAH, PCBD1, PCNA, PRAF2, PRKCI, PRR14, QPCTL, RBKS, REEP4, RPA1, RREB1, SFRP1, SMC3, TAF6, TAPBPL, TAX1BP1, TBC1D1, TG, TGM1, TGM2, TIMP3, TJAP1, WSB1, YME1L1,
ZBTB24, ZKSCAN4

Down-regulated or lower (34):
- ABCA5 (ATP binding cassette subfamily A member 5)
- ADCY2 (adenylate cyclase 2)
- ARID1A (AT-rich interaction domain 1A)
- ARPC4 (actin related protein 2/3 complex subunit 4)
- ATXN7L1 (ataxin 7 like 1)
- BCLAF1 (BCL2 associated transcription factor 1)
- BCR (BCR activator of RhoGEF and GTPase)
- BUB1 (BUB1 mitotic checkpoint serine/threonine kinase)
- C6orf62 (chromosome 6 open reading frame 62)
- CCDC22 (CCC complex scaffolding subunit CCDC22)
- CD6 (CD6 molecule)
- CIB2 (calcium and integrin binding family member 2)
- CLDN7 (claudin 7)
- CPS1 (carbamoyl-phosphate synthase 1)
- CPS1-IT1 (CPS1 intronic transcript 1)
- DEPDC5 (DEP domain containing 5, GATOR1 subcomplex subunit)
- DHRS2 (dehydrogenase/reductase 2)
- DLEC1 (DLEC1 cilia and flagella associated protein)
- DNAL4 (dynein axonemal light chain 4)
- DSCR4 (Down syndrome critical region 4)
- ESRRA (estrogen related receptor alpha)
- EVA1B (eva-1 homolog B)
- GH1 (growth hormone 1)
- GULP1 (GULP PTB domain containing engulfment adaptor 1)
- HRH3 (histamine receptor H3)
- HTRA1 (HtrA serine peptidase 1)
- ILK (integrin linked kinase)
- NOP14-AS1 (NOP14 antisense RNA 1)
- NOTCH1 (notch receptor 1)
- NTRK2 (neurotrophic receptor tyrosine kinase 2)
- PLEKHJ1 (pleckstrin homology domain containing J1)
- REX1BD (required for excision 1-B domain containing)
- WDR26 (WD repeat domain 26)
- ZNF287 (zinc finger protein 287)
